# CPC016 MCF7 24H-gw 843682x-10.0

Organism: Homo sapiens
Source: Enrichr library LINCS L1000 Chem Pert
Set type: genes differentially expressed after treatment with a drug or compound
Resource: https://clue.io/

Up-regulated or higher (67):
- NRXN3 (neurexin 3)
- AGRN (agrin)
- ATRAID (all-trans retinoic acid induced differentiation factor)
- CEP76 (centrosomal protein 76)
- H2BC8 (H2B clustered histone 8)
- ANGPT2 (angiopoietin 2)
- ECEL1 (endothelin converting enzyme like 1)
- HBB (hemoglobin subunit beta)
- CDK10 (cyclin dependent kinase 10)
- BCLAF1 (BCL2 associated transcription factor 1)
- ZNHIT1 (zinc finger HIT-type containing 1)
- ATP6V0C (ATPase H+ transporting V0 subunit c)
- ACSBG1 (acyl-CoA synthetase bubblegum family member 1)
- EIF5A (eukaryotic translation initiation factor 5A)
- CLEC7A (C-type lectin domain containing 7A)
- ZXDB (zinc finger X-linked duplicated B)
- ZNF839 (zinc finger protein 839)
- DIRAS3 (DIRAS family GTPase 3)
- IL21R (interleukin 21 receptor)
- HSD17B10 (hydroxysteroid 17-beta dehydrogenase 10)
- FCER1G (Fc epsilon receptor Ig)
- ZP2 (zona pellucida glycoprotein 2)
- SH3BP5 (SH3 domain binding protein 5)
- CEP104 (centrosomal protein 104)
- ADAM17 (ADAM metallopeptidase domain 17)
- COPZ1 (coat protein complex I subunit zeta 1)
- ARID4A (AT-rich interaction domain 4A)
- ADRA1A (adrenoceptor alpha 1A)
- ZNF783 (zinc finger protein 783)
- ZNHIT6 (zinc finger HIT-type containing 6)
- LGR4 (leucine rich repeat containing G protein-coupled receptor 4)
- LILRB3 (leukocyte immunoglobulin like receptor B3)
- ZNF84 (zinc finger protein 84)
- ZSCAN12 (zinc finger and SCAN domain containing 12)
- ZRSR2 (zinc finger CCCH-type, RNA binding motif and serine/arginine rich 2)
- ADAM28 (ADAM metallopeptidase domain 28)
- LAMP2 (lysosome associated membrane protein 2)
- PIGB (phosphatidylinositol glycan anchor biosynthesis class B)
- ZNRF4 (zinc and ring finger 4)
- TAFAZZIN (tafazzin, phospholipid-lysophospholipid transacylase)
- UBQLN2 (ubiquilin 2)
- TGFB2 (transforming growth factor beta 2)
- BAZ2A (bromodomain adjacent to zinc finger domain 2A)
- ARHGAP33 (Rho GTPase activating protein 33)
- ARF4 (ARF GTPase 4)
- POLR1HASP (POLR1H antisense, pseudogene)
- NRG1 (neuregulin 1)
- CLU (clusterin)
- WASHC4 (WASH complex subunit 4)
- ZNHIT2 (zinc finger HIT-type containing 2)
- APOE (apolipoprotein E)
- RAD50 (RAD50 double strand break repair protein)
- HTR5A (5-hydroxytryptamine receptor 5A)
- MIA2 (MIA SH3 domain ER export factor 2)
- IL16 (interleukin 16)
- CHRNA4 (cholinergic receptor nicotinic alpha 4 subunit)
- MAU2 (MAU2 sister chromatid cohesion factor)
- ZYX (zyxin)
- ZNF93 (zinc finger protein 93)
- HSF4 (heat shock transcription factor 4)
- ARHGEF10 (Rho guanine nucleotide exchange factor 10)
- HRC (histidine rich calcium binding protein)
- AKR7A3 (aldo-keto reductase family 7 member A3)
- ZPBP (zona pellucida binding protein)
- GTF3C2 (general transcription factor IIIC subunit 2)
- GNL3LP1 (G protein nucleolar 3 like pseudogene 1)
- CCND2 (cyclin D2)

Down-regulated or lower (73):
- ACTB (actin beta)
- ACTR5 (actin related protein 5)
- ADGRA2 (adhesion G protein-coupled receptor A2)
- AGK (acylglycerol kinase)
- ALDH3B1 (aldehyde dehydrogenase 3 family member B1)
- ALDOC (aldolase, fructose-bisphosphate C)
- AMD1 (adenosylmethionine decarboxylase 1)
- ANK2 (ankyrin 2)
- APC2 (APC regulator of Wnt signaling pathway 2)
- APPBP2 (amyloid beta precursor protein binding protein 2)
- ARAP2 (ArfGAP with RhoGAP domain, ankyrin repeat and PH domain 2)
- ARHGAP35 (Rho GTPase activating protein 35)
- ARL1 (ARF like GTPase 1)
- ASMT (acetylserotonin O-methyltransferase)
- ATP2A3 (ATPase sarcoplasmic/endoplasmic reticulum Ca2+ transporting 3)
- AZGP1 (alpha-2-glycoprotein 1, zinc-binding)
- BMP2 (bone morphogenetic protein 2)
- CALCRL (calcitonin receptor like receptor)
- CAPN9 (calpain 9)
- CASKIN2 (CASK interacting protein 2)
- CBFA2T2 (CBFA2/RUNX1 partner transcriptional co-repressor 2)
- CCDC92 (coiled-coil domain containing 92)
- CD3G (CD3 gamma subunit of T-cell receptor complex)
- CD58 (CD58 molecule)
- CD7 (CD7 molecule)
- CDKN1A (cyclin dependent kinase inhibitor 1A)
- CES3 (carboxylesterase 3)
- CGA (glycoprotein hormones, alpha polypeptide)
- CHD3 (chromodomain helicase DNA binding protein 3)
- CHEK2 (checkpoint kinase 2)
- CLDN11 (claudin 11)
- CLDN18 (claudin 18)
- CLINT1 (clathrin interactor 1)
- CLTC (clathrin heavy chain)
- COPS7B (COP9 signalosome subunit 7B)
- CTNNA1 (catenin alpha 1)
- DCAKD (dephospho-CoA kinase domain containing)
- DDX27 (DEAD-box helicase 27)
- DHX9 (DExH-box helicase 9)
- DNAH17 (dynein axonemal heavy chain 17)
- DSP (desmoplakin)
- DUSP3 (dual specificity phosphatase 3)
- DYRK1B (dual specificity tyrosine phosphorylation regulated kinase 1B)
- EDEM1 (ER degradation enhancing alpha-mannosidase like protein 1)
- EGFR (epidermal growth factor receptor)
- ELK4 (ETS transcription factor ELK4)
- ENPP1 (ectonucleotide pyrophosphatase/phosphodiesterase 1)
- ERC2-IT1 (ERC2 intronic transcript 1)
- FLT1 (fms related receptor tyrosine kinase 1)
- FOLH1 (folate hydrolase 1)
- FXYD3 (FXYD domain containing ion transport regulator 3)
- GFI1B (growth factor independent 1B transcriptional repressor)
- GOLGA1 (golgin A1)
- IMPDH1 (inosine monophosphate dehydrogenase 1)
- IQCH (IQ motif containing H)
- LAGE3 (L antigen family member 3)
- LHCGR (luteinizing hormone/choriogonadotropin receptor)
- LSM14A (LSM14A mRNA processing body assembly factor)
- LSR (lipolysis stimulated lipoprotein receptor)
- MYDGF (myeloid derived growth factor)
- MYL9 (myosin light chain 9)
- NPY (neuropeptide Y)
- NSUN6 (NOP2/Sun RNA methyltransferase 6)
- NT5DC2 (5'-nucleotidase domain containing 2)
- PGGHG (protein-glucosylgalactosylhydroxylysine glucosidase)
- PSMB10 (proteasome 20S subunit beta 10)
- SYPL1 (synaptophysin like 1)
- TM9SF3 (transmembrane 9 superfamily member 3)
- TNFRSF11B (TNF receptor superfamily member 11b)
- TNIP1 (TNFAIP3 interacting protein 1)
- TOPBP1 (DNA topoisomerase II binding protein 1)
- WIPF2 (WAS/WASL interacting protein family member 2)
- WNT6 (Wnt family member 6)
